Gene set: CPC009 VCAP 24H-BRD-K17739445-10.0
Species: Homo sapiens
Database: Enrichr library LINCS L1000 Chem Pert
Set type: genes differentially expressed after treatment with a drug or compound
Resource: https://clue.io/

Up-regulated or higher (58):
- EDA2R (ectodysplasin A2 receptor)
- ZNHIT2 (zinc finger HIT-type containing 2)
- DECR2 (2,4-dienoyl-CoA reductase 2)
- OXCT1 (3-oxoacid CoA-transferase 1)
- DEGS1 (delta 4-desaturase, sphingolipid 1)
- CRYGB (crystallin gamma B)
- GMIP (GEM interacting protein)
- ZNHIT3 (zinc finger HIT-type containing 3)
- ASB1 (ankyrin repeat and SOCS box containing 1)
- ARMC8 (armadillo repeat containing 8)
- ZZEF1 (zinc finger ZZ-type and EF-hand domain containing 1)
- RPL18 (ribosomal protein L18)
- RGS5 (regulator of G protein signaling 5)
- ZNF79 (zinc finger protein 79)
- TIMM17B (translocase of inner mitochondrial membrane 17B)
- LDB3 (LIM domain binding 3)
- CD47 (CD47 molecule)
- EIF1AX (eukaryotic translation initiation factor 1A X-linked)
- CNOT8 (CCR4-NOT transcription complex subunit 8)
- CLDN9 (claudin 9)
- CRYGA (crystallin gamma A)
- CHIC2 (cysteine rich hydrophobic domain 2)
- CDH18 (cadherin 18)
- EFCAB11 (EF-hand calcium binding domain 11)
- ARHGEF40 (Rho guanine nucleotide exchange factor 40)
- RFX1 (regulatory factor X1)
- ZSCAN16 (zinc finger and SCAN domain containing 16)
- CAV1 (caveolin 1)
- CASP10 (caspase 10)
- ARHGDIB (Rho GDP dissociation inhibitor beta)
- ZNHIT6 (zinc finger HIT-type containing 6)
- ZNF586 (zinc finger protein 586)
- GPR25 (G protein-coupled receptor 25)
- COL5A1 (collagen type V alpha 1 chain)
- RPN1 (ribophorin I)
- LAGE3 (L antigen family member 3)
- STAT5B (signal transducer and activator of transcription 5B)
- GORASP2 (golgi reassembly stacking protein 2)
- ZSCAN12 (zinc finger and SCAN domain containing 12)
- CIC (capicua transcriptional repressor)
- ANKRD27 (ankyrin repeat domain 27)
- H2AC8 (H2A clustered histone 8)
- LYRM1 (LYR motif containing 1)
- BOP1 (BOP1 ribosomal biogenesis factor)
- ALMS1 (ALMS1 centrosome and basal body associated protein)
- CDV3 (CDV3 homolog)
- GUCA2B (guanylate cyclase activator 2B)
- HROB (homologous recombination factor with OB-fold)
- CRYGC (crystallin gamma C)
- DAXX (death domain associated protein)
- FRAT2 (FRAT regulator of Wnt signaling pathway 2)
- C2CD2 (C2 calcium dependent domain containing 2)
- EPAS1 (endothelial PAS domain protein 1)
- PSME2 (proteasome activator subunit 2)
- SLC3A2 (solute carrier family 3 member 2)
- ZNF783 (zinc finger protein 783)
- ZYX (zyxin)
- ZNF787 (zinc finger protein 787)

Down-regulated or lower (15):
- AKTIP (AKT interacting protein)
- ANAPC5 (anaphase promoting complex subunit 5)
- CLCNKB (chloride voltage-gated channel Kb)
- CLIP1 (CAP-Gly domain containing linker protein 1)
- DDB1 (damage specific DNA binding protein 1)
- DTNA (dystrobrevin alpha)
- EHBP1 (EH domain binding protein 1)
- EPS15 (epidermal growth factor receptor pathway substrate 15)
- HAVCR1 (hepatitis A virus cellular receptor 1)
- ITGBL1 (integrin subunit beta like 1)
- LZTS1 (leucine zipper tumor suppressor 1)
- NPAS1 (neuronal PAS domain protein 1)
- NRIP3 (nuclear receptor interacting protein 3)
- OLFML2B (olfactomedin like 2B)
- ZNF468 (zinc finger protein 468)
